# Atac-Seq Ebf1-Ko Pax5-Ko Fl-Prob-Cells GSE92434 2

Organism: Mus musculus
Source: Enrichr library RNAseq Automatic GEO Signatures Mouse
Set type: genes differentially expressed between conditions of a GEO RNA-seq study

Up-regulated or higher (250):
5830417I10Rik, Abcb10, Ccr9, Actn1, Actr3b, Adamts17, Adcy6, Adgrg3, Adgrg5, Afap1l1, Agap1, Antxr1, Anxa5, Apobr, Arfgef3, Arhgap18, Arid3a, Asph, Atp2b4, B2m, B3galt5, B4galnt4, Bcl2, Bhlha15, Bicdl1,
Bmpr1a, Btbd3, Cacna1b, Camk2a, Camk2b, Capn5, Ccdc198, Ccl3, Ccl9, Ccr6, Cd28, Cd33, Cd47, Cdk14, Cdk18, Cdkn1a, Cemip2, Cers6, Chn2, Chrna4, Chst15, Clic5, Cpt1a, Cracdl, Creb5,
Ctbp2, Ctsl, Cxcr3, Cyp2j6, Dlx1, Dmd, Dmxl2, Dnajc6, Dnmt3b, Dock8, Egfl7, Egln3, Eid1, Eif1ad7, Eif5a2, Elovl7, Emb, Emp1, Enah, Endod1, Ephb4, Ern1, Ets2, Exoc3l2, Ext1,
F2r, Fam135a, Fbxo22, Fcer1g, Ffar2, Flt3, Fmnl2, Fmnl3, Fnip2, Foxf1, Frmd4b, Fuca2, Fut4, Fut7, Fut8, Gabarapl1, Gcnt1, Gcsam, Ggh, Ghr, Gjb3, Glipr1, Gng12, Golm1, Gpr171,
Gpr174, Gpr55, Gprin3, Gramd1b, Gria2, Gria3, H2-D1, H2-K1, Hdac9, Hmga2, Hnrnpll, Hoxa7, Hs3st1, Hspbap1, I830077J02Rik, Ifitm1, Ifitm3, Ift57, Igf2, Il18rap, Il2ra, Iqgap2, Itpk1, Jchain, Kcng1,
Kdm5b, Kir3dl1, Klf3, Klhdc2, Kmo, Lax1, Leprotl1, Lgals3bp, Lin28b, Lrrk1, Lsp1, Lztfl1, Mcoln2, Med12l, Meis1, Micall2, Mn1, Mob3b, Mpl, Mrc1, Mrgpra1, Mta3, Mtcl2, Myl10, Myl4,
Myo10, Myo1f, Nav2, Ncam2, Ncf1, Nfam1, Niban2, Nlrc5, Nmrk1, Nol4l, Notch1, Npc1, Nrxn2, Osbpl3, Otulinl, P2rx7, Parp1, Pcdh11x, Pcyt1a, Pdia5, Phactr2, Pik3r1, Plcb4, Plch1, Plek,
Plekha6, Plxnd1, Pogk, Ppm1h, Ppp1r3b, Prepl, Prkar2a, Pttg1ip, Rasgrf2, Rasgrp3, Repin1, Rgl1, Rgs3, Rgs7bp, Rgs8, Rhob, Rassf4, Rnase4, Rnf130, Runx2, S100a4, Samd9l, Samhd1, Saraf, Satb1,
Serpinb6b, Serpinb6e, Setbp1, Sh2d1b1, Shisa2, Shisa5, Siae, Sirpa, Slc16a10, Slc17a8, Slc2a3, Slc49a4, Slc5a9, Slc66a3, Lat2, Sntg2, Sorl1, Specc1, Srgn, Sting1, Stum, Stxbp6, Tbc1d2b, Tbc1d30, Tenm4,
Tet1, Tex2, Tjp1, Tlr7, Tmem40, Tox, Trbc1, Trbc2, Trdc, Trim13, Trim55, Trio, Trpc6, Tsc22d1, Tspan2, Ttpa, Tyrobp, Ugt1a7c, Xbp1, Zdhhc15, Zfhx3, Zfp422, Zfp516, Zfp52, Zfp760

Down-regulated or lower (250):
Rimkla, Smarca4, Trim2, Fgd6, Pitpnm2, Ezh2, Rbm12b1, Rapgefl1, Id3, Prkcb, Rtl5, Amotl1, Mast4, Gpr132, Trim5, Edaradd, Acsf2, Lgi2, Il27ra, Tnfrsf13c, Sema4b, Stau2, Prkd2, Trim30d, Cd19,
Mical3, Sorcs2, Akap12, Ptgr1, Pon2, Crhbp, Adgrf1, Myh10, Pcmtd1, Otud1, Mtss1, Vopp1, Rap1gap2, Sdc4, Rragd, Igkc, H2-Ob, Sfmbt2, Tlr4, Lcp2, Lrrk2, Erc1, Umod, Lig4, St6galnac3,
Eif4e3, Cd79a, Smap2, Sgms1, Phyh, Dnajc21, Irak3, Mdfic, Eps8, Gem, Cd55, Galnt10, Ccdc42, Dclk2, Pcp4, Zeb2, Gm12057, Slamf7, Ipmk, Rps3a2, Egfl6, Fcrla, B3galt1, Spib, Adgrl2,
Klhl14, Bex3, Rb1, Rd3l, Ifit2, Adam19, Nkd2, Bcar3, Otub2, Bst1, Pgap1, Mmrn1, Alpl, Ifit1bl1, Pard6g, Prkaa2, Strbp, Gm45062, Gpr155, Herc3, Ifi209, Tmem98, Pfkp, Cask, Gch1,
Tmem255a, Bnip3, C1galt1, Plxna1, Tceal9, Cdc25b, Gnao1, Tanc1, Pde4d, Bcl2l1, Il5ra, Carhsp1, AIM1, Rrm2b, Cplx2, Nrxn1, E2f2, Pros1, Dnase1l3, Pafah1b3, Lrrc8b, Irf4, Prep, Zdhhc13, Slc28a2,
Sae1, Atp8a1, Mybl1, Scmh1, Mybpc2, Kcnma1, Lef1, Chac1, Iqsec1, Rsph1, Ighg2b, Nucb2, Gtf2ird1, Vpreb3, Btla, Dcbld1, Gab1, Pde2a, Tmem243, Gldc, Nedd9, Zfp521, Sema5a, Maged1, Plxdc1,
Pax5, Ehd2, Tmc7, Ttc39b, Gm266, Cdh17, Kcnq5, Dntt, Tmprss3, E2f7, Ctdspl, Bfsp2, Rasgrp1, Igf2r, Mtcl1, Ms4a1, Ero1b, Ppm1e, Ncoa1, Ap1ar, Vipr1, Traf3ip2, Cpd, Map7, Ltbp4,
Dpt, Agpat3, Lxn, Kcnk10, Enpep, Mmp11, Pmepa1, Acsbg1, Cers4, Robo2, Lgals9, Tmem163, Ttll11, Igkv3-2, Hivep3, Ebf1, Wnk2, Cd36, Ttc39c, Mtor, Irag2, Trib2, Rapgef5, Csnk1e, Txnrd3,
Gvin-ps6, 4930503L19Rik, Stac2, Serinc5, Acss1, Hivep2, Bach2, Gbp2, Gabbr1, Tead1, Dab2ip, Gpam, Tubb3, FUT10, Tpm3-rs7, Syde1, Blnk, Man2a1, Lamb3, Foxc1, Bcl11a, Sbf2, Abcb4, Inppl1, Siglecg,
Plxna2, Elk1, Arhgef9, Apbb2, Inka2, Peg3, Sh3d19, Tpst1, Cndp2, Gbp3, Plcg1, Tifa, Phf19, Tnfrsf19, Inpp4b, Cdc42ep4, Shroom3, Dck, Insm1, Fam53b, Lhx2, Fam81a, Atp1b1, Scd1, Syne2

Study: GSE92434
